# CPC005 PC3 24H-tetrindole mesylate-10.0

Organism: Homo sapiens
Source: Enrichr library LINCS L1000 Chem Pert
Set type: genes differentially expressed after treatment with a drug or compound
Resource: https://clue.io/

Up-regulated or higher (63):
- ABL1 (ABL proto-oncogene 1, non-receptor tyrosine kinase)
- ADAMTS2 (ADAM metallopeptidase with thrombospondin type 1 motif 2)
- ADH5 (alcohol dehydrogenase 5 (class III), chi polypeptide)
- AKR1C1 (aldo-keto reductase family 1 member C1)
- AKR1C2 (aldo-keto reductase family 1 member C2)
- APOE (apolipoprotein E)
- AQP1 (aquaporin 1 (Colton blood group))
- ARHGAP22 (Rho GTPase activating protein 22)
- ARHGAP28 (Rho GTPase activating protein 28)
- ARID4B (AT-rich interaction domain 4B)
- ASIC2 (acid sensing ion channel subunit 2)
- ATP1A1 (ATPase Na+/K+ transporting subunit alpha 1)
- AURKA (aurora kinase A)
- BFAR (bifunctional apoptosis regulator)
- BMP10 (bone morphogenetic protein 10)
- CA12 (carbonic anhydrase 12)
- CACYBP (calcyclin binding protein)
- CALY (calcyon neuron specific vesicular protein)
- CASP10 (caspase 10)
- CBFA2T2 (CBFA2/RUNX1 partner transcriptional co-repressor 2)
- CCND1 (cyclin D1)
- CCR3 (C-C motif chemokine receptor 3)
- CD6 (CD6 molecule)
- CDC14B (cell division cycle 14B)
- CDC40 (cell division cycle 40)
- CERS4 (ceramide synthase 4)
- CGREF1 (cell growth regulator with EF-hand domain 1)
- CHRDL1 (chordin like 1)
- CLCN7 (Cl-/H+ antiporter 7)
- CLDN18 (claudin 18)
- CLDN7 (claudin 7)
- COL1A1 (collagen type I alpha 1 chain)
- CORO1A (coronin 1A)
- CPS1 (carbamoyl-phosphate synthase 1)
- CYP2R1 (cytochrome P450 family 2 subfamily R member 1)
- DDX19A (DEAD-box helicase 19A)
- DENR (density regulated re-initiation and release factor)
- DHRS2 (dehydrogenase/reductase 2)
- DLEC1 (DLEC1 cilia and flagella associated protein)
- DNMT3L (DNA methyltransferase 3 like)
- DRD1 (dopamine receptor D1)
- DSG2 (desmoglein 2)
- EHD1 (EH domain containing 1)
- EIF1AX (eukaryotic translation initiation factor 1A X-linked)
- EMC7 (ER membrane protein complex subunit 7)
- EPOR (erythropoietin receptor)
- ETS2 (ETS proto-oncogene 2, transcription factor)
- FN1 (fibronectin 1)
- GMNN (geminin DNA replication inhibitor)
- GYS1 (glycogen synthase 1)
- NAXD (NAD(P)HX dehydratase)
- NFATC3 (nuclear factor of activated T cells 3)
- NOLC1 (nucleolar and coiled-body phosphoprotein 1)
- NOS3 (nitric oxide synthase 3)
- NOTCH1 (notch receptor 1)
- NUP93 (nucleoporin 93)
- PHKB (phosphorylase kinase regulatory subunit beta)
- PPIG (peptidylprolyl isomerase G)
- PTK2B (protein tyrosine kinase 2 beta)
- RAP1GAP (RAP1 GTPase activating protein)
- SMARCA4 (SWI/SNF related BAF chromatin remodeling complex subunit ATPase 4)
- SMC1A (structural maintenance of chromosomes 1A)
- ZC3H7B (zinc finger CCCH-type containing 7B)

Down-regulated or lower (7):
PPIA, MBNL1, ZKSCAN5, MLNR, CCNC, IL13RA1, DNTTIP2
